Gene list: CDC25B
Organism: Homo sapiens
Source: Harmonizome dataset LINCS L1000 CMAP CRISPR Knockout Consensus Signatures
Set type: gene perturbation
Association: gene-gene associations by differential expression of gene A following perturbation of gene B
Measurement: gene expression by L1000 assay
cell division cycle 25B. CDC25B is a member of the CDC25 family of phosphatases. CDC25B activates the cyclin dependent kinase CDC2 by removing two phosphate groups and it is required for entry into mitosis. CDC25B shuttles between the nucleus and the cytoplasm due to nuclear localization and nuclear export signals. The protein is nuclear in the M and G1 phases of the cell cycle and moves to the cytoplasm during S and G2. CDC25B has oncogenic properties, although its role in tumor formation has not been determined. Multiple transcript variants for this gene exist. [provided by RefSeq, Jul 2008] (NCBI Entrez Gene Database, 994)
Link: https://ncbi.nlm.nih.gov/gene/994

Increased expression (250):
S100A8 S100A9 CRISP3 VCAM1 AREG LCN2 HSPB8 KRT23 CXCL10 KRT17 ADIRF TM4SF1 H1-2 PLAU CD44 DEFB1 CD9 UPK1B BAMBI DEFA4 SLC14A1 MAP7 SOX9 BHLHE41 AMIGO2
MMP9 PHLDA2 CXCL13 LAMA5 LTF GALNT1 SERPINI1 ADAM10 SUPV3L1 GJA1 DNM1L HACD1 STK26 MAP4K4 PHLDA1 JAG1 HMOX1 GPX3 SERPINE2 TRIM29 CSRP1 EPHA2 POLR2D SCPEP1 SULT1C2
S100A12 NPY1R PLK2 SIK1 TSPAN6 QPCT NMD3 KRT14 SLPI CNN1 P2RX5 SGCB SMAD7 CTSV SPP1 BPGM PSCA LAMC2 TNFAIP6 GRB7 GM2A UCHL1 HBD MRPS16 PRSS21
KLK6 CCDC6 MICB CEACAM8 GALNT3 MET APOL1 PLAAT3 C2CD2 ITGB4 LRPAP1 ANXA3 QPRT PPP1R3C MGAM TUFT1 MICA VEGFC KANK1 OSBPL10 MXRA7 SPATA20 C1GALT1 SMAD3 TAP1
AFP PRKCI SLC20A1 SLC31A2 ITGA6 DCBLD2 KLK10 RRAGD ANGPT1 INAVA STK17A GALNT14 RRAGC DHRS2 CSTB CA12 SCARB2 CLDN10 TNFRSF12A BICC1 SNAI2 PCCB NT5E FAIM PRAME
BAG2 PCOLCE2 BIK UBE2L6 POLR2F ASAH1 BPI DEPTOR DKK1 NPR3 LYPD1 DSG2 ITGAV NME4 ITM2C INPP4B AKR1C2 CDR2L MIR22HG CNIH4 TNFRSF21 ACO2 SUGCT IFT25 HDAC9
RAB29 GLRX TMBIM1 COMP PRSS23 TPM2 ERMP1 REEP5 COX7A1 SLC7A5 CLC CXCL11 FOLR1 ZBED2 ABCG2 AHSG FSTL3 ATOX1 LYPLA1 AMDHD2 IL18 KCNJ15 NPAS2 ADRB2 MT2A
MICALL2 S100A2 BIRC3 TCN1 MAST4 GRAMD2B LDOC1 TPSAB1 CDKN1A CYB5R1 MN1 AHNAK2 WWC1 FOXC1 CLU CYTL1 MGST3 FUCA1 CFB S100P RHOD GRN FN1 CSTA SCRG1
SLC1A1 IFI44L SORT1 INHBA PLAAT4 COCH SEMA3C MYO5A ENAH RUNX3 NFE2L2 KLK7 TIMP3 TFRC NDUFA6 KYNU TICAM1 TP53I3 GABRE MCAM F2RL1 CCL20 CARD10 RBPMS NDUFB1
PLBD1 C21orf91 SMURF2 MT1F UROD ADAMTS1 ZC3H12A SLC2A1 RPS4Y1 HNMT TPST2 ZNF365 GPR137B HSD17B2 IL1B ITGA8 CSRP2 ATP6V1C1 NCBP2 SSH3 BANK1 GPNMB CRIP1 CRAT MT1X

Decreased expression (250):
CDC25B, TFF3, CEACAM5, IGFBP5, ASCL1, TTN, ARID4A, PCSK1, TRMT5, LPCAT1, LGALS13, PTCH1, PCP4, HMGB2, DPYD, TFF1, NKX2-1, FCGBP, MB, ENO3, PBX3, FABP7, LUM, CYP2B6, ANXA6,
OXTR, CNR1, LMO3, MEN1, HLA-DRA, ADORA2B, PKIA, SLIT2, ALDH1A2, DLK1, PRR11, TNNC2, IRS2, CCNF, SFTPB, NAV2, DACH1, CEP15, KLHL41, TNNC1, MMP12, STK10, SCN3A, PTPRN2, MYL1,
PUF60, TUBA1A, TXNIP, TFPI, ZFPM2, CCNA2, CKM, SRD5A1, USP7, SPRY2, PCDH9, LCP1, HMGN2, GREB1, CPE, CENPE, CD302, COL3A1, IGFBP2, FMO2, ERAP1, NEBL, PDLIM3, PRMT1, POLE2,
HMGB3, NRGN, CACNA2D2, HEY1, MYBPC1, NID1, PEG3, SCG5, NUCKS1, CIT, CX3CR1, SFTPA2, ALCAM, COL1A2, ABLIM1, GRAMD1C, IER2, MAP2K6, PNMA2, CARD8, GALNT6, TMEM176B, CALCA, KLHDC3, CD320,
CADPS2, SRSF6, MYO5C, LMNB1, ID1, ZFAND5, TUBB2B, RELN, ADAMTS3, LAMA4, PELI1, ISL1, ASF1B, SET, ACTA1, TAGLN2, SFPQ, HNRNPA3, MYOT, RAD21, LAPTM5, HNRNPA1, LONP2, INSIG1, ZBTB18,
HERPUD1, ATP2A2, H2AX, MYL2, CAMTA1, TUBGCP3, NCAM1, CCT5, UCP2, ZC3H4, DDIT4, AP1S2, TPM3, RYR1, MKNK2, ZNF721, SUB1, COLEC11, SRSF3, LMNB2, DIRAS3, HMGB1, IRAK3, PAFAH1B1, RUFY3,
KLK12, CYP2A6, STMN2, LY6E, PIMREG, RHOBTB3, CSRP3, EIF5A, LEF1, PMM2, SPINK5, SFTPC, MUC1, BANF1, TSPAN7, HYOU1, NRN1, NR3C2, ZW10, EXPH5, EIF4B, JAM3, ASPM, BATF3, RNF130,
MAGEA12, DEK, ACTN2, TNNI1, MYOM2, MSX1, USP13, U2AF1, MYL11, MYOZ1, PTGIS, IGF1, PTGES3, CD200, ICMT, LARP4B, C7, ADH1C, GSTA4, TRA2B, MYBPC2, FBL, SOCS2, CILP, MAP2K4,
PAPSS2, MPHOSPH9, ABAT, RBM8A, NONO, CDKN1B, ANK2, LAMP5, CBX5, SCD, SPRY1, SPINK4, FAM13A, ZNF160, HLA-DPA1, SMPX, CD52, TRIP13, CNTN1, ABHD2, NR2F2, PTBP1, ZEB1, PAPOLG, PLXNA2,
ATXN1, FXYD1, MAOA, MTUS1, LARS1, CST3, UBE3B, MAP3K5, HNRNPD, HOPX, SRSF4, GNG11, CNOT2, LGR5, BCHE, AGR2, GNAO1, FLOT2, F3, KIF11, P3H2, KCNJ2, FRY, HOXA5, ADAM22
